# RPL34

Organism: Homo sapiens
Source: Harmonizome dataset CM4AI KOLF21J CRISPRi Gene Perturbation Atlas
Set type: gene perturbation
Association: gene-gene perturbation associations by differential expression of gene A following perturbation of gene B
Measurement: gene expression by RNA-seq

ribosomal protein L34. Ribosomes, the organelles that catalyze protein synthesis, consist of a small 40S subunit and a large 60S subunit. Together these subunits are composed of 4 RNA species and approximately 80 structurally distinct proteins. This gene encodes a ribosomal protein that is a component of the 60S subunit. The protein belongs to the L34E family of ribosomal proteins. It is located in the cytoplasm. This gene originally was thought to be located at 17q21, but it has been mapped to 4q. Transcript variants derived from alternative splicing, alternative transcription initiation sites, and/or alternative polyadenylation exist; these variants encode the same protein. As is typical for genes encoding ribosomal proteins, there are multiple processed pseudogenes of this gene dispersed through the genome. [provided by RefSeq, Jul 2008] (NCBI Entrez Gene Database, 6164)

Increased expression (468):
MCOLN2, TGFB3, PMFBP1, UQCRHL, LBP, MORN3, PHKG1, EML3, APEX2, ZNF45, SULT1A3, C11orf87, MKX, ACVRL1, TTLL7, OR6A2, FTCD, SPNS2, ARRDC2, MGARP, CACNB1, PARM1, CA7, NOL6, SLC16A8,
PCDHB9, PCDHB2, CD160, ZFP57, C1orf115, CRB2, PTX3, FAM24B, ADHFE1, LRRC8E, ELMO2, IER5, CACNA1I, SLC22A13, LRCH2, DCUN1D3, TMEM175, TMEM171, CPT1B, ZBTB45, QPCTL, UNC13D, BMF, GABRG1, CREB3,
GDAP1L1, ZFP36, GLB1L, KHK, RDH16, IFI27, METTL18, BTBD16, SGCZ, TMEM81, KLHL26, METTL24, GLRA1, PADI1, PADI3, PADI2, VPS37D, DNAH1, DNAH6, GPR171, APLP1, CNDP1, NAA40, BMP4, AVP,
DIO2, IL6R, TMEM200C, NMNAT3, SLC43A2, SLC43A1, SYCE3, PLK3, LGALS9, RNF139, ANKRD45, EPHB2, WHAMM, SLC22A3, RTP4, ITIH4, PLXNA3, OVCH2, TMC4, TMC2, TRIM47, BNIP1, F8, SLC1A2, NOMO3,
IQUB, KRT86, MALRD1, STMN2, DUSP1, ACTA2, ZNF225, MYH3, APOBEC3F, ABCC11, LMTK1, BHLHE41, SPATA20, ZNF442, RAB3D, RDH5, ASB8, ZSCAN31, ACSL6, TMPRSS9, TKFC, C2orf72, POU2AF3, MATCAP1, DNAI3,
TSBP1, CCDC196, H3C11, C19orf85, CFAP96, LOC107985101, SAXO5, CFAP418, H2BC21, RNF144B, BEND5, MCHR2, MYO5B, TMOD1, RTL8B, EEF1AKMT1, PRXL2B, CFAP65, BRD3OS, CATSPERQ, ALG1L2, RAB44, PCDHB16, TMIE, IRF4,
PANX2, TRIM69, SERTAD4, CRLF2, CYP2F1, COL6A3, PCOLCE, C1orf210, UHMK1, RFESD, SLC5A2, ZNF747, PKDCC, ENPP2, LHCGR, SBK2, NTRK2, MAP3K6, ARHGAP9, TMEM238, ALKBH6, ESRP2, MTMR10, PTS, MCMDC2,
PNPLA5, BEST4, CNGA4, FBXO27, SPC24, SLC10A1, ZNF860, SUMO4, ACP2, NPNT, S1PR1, HBQ1, MYH11, FAM186A, C6orf118, CLSTN3, ZNF865, HSPA12B, C17orf107, ABCG1, HHAT, ARHGAP20, ANKLE1, PHLDA2, ABTB1,
ATP10D, BTN2A2, NLRC5, AP4B1, TM7SF2, RABGGTA, NUTM1, PDE2A, SCML1, B9D2, FCHSD1, CCDC158, FLRT1, NEK5, MOK, ACBD4, LYPD5, MBOAT4, FAT2, BCL2L10, HSD11B1, CABP1, AOAH, TMEM185B, SERP2,
SPTBN4, EBF1, AMOTL2, SCD5, NFKBIB, ZC3H12A, C22orf42, PHF1, LIMCH1, MUC19, SYNPO, SLC17A8, GRIN3B, KLK10, VSTM5, AP5Z1, CHRNA4, FAHD2A, AVIL, PLEKHF1, POU2AF1, ARL6, SNX33, KLF6, MCAT,
C1orf159, PLAC1, NR5A1, TMEM62, GOLGA6C, IFFO2, SMIM18, FAM177B, HLA-DOB, SPATA1, UFSP1, GLB1L2, IRGM, LRP2, HHIP, REEP1, C19orf18, CLUL1, SFN, SLITRK4, ADGRF3, KCTD16, TK2, NRBP2, LGALS12,
ZXDB, GPATCH11, LPXN, SUPT7L, ABLIM3, SHANK3, PCSK4, AHRR, C4orf33, GLT8D2, WNT3, KCNJ14, NKAIN2, KCNH3, PARP15, SPATA17, ZNF414, MAPK12, LY6G5B, MYLK3, PTPN7, FRS3, LAD1, CMTM2, SYT5,
C11orf65, PSMB9, PCDHGB5, CYP2D6, KCNC3, ZNF671, CALY, CHPF, RUFY4, KMO, CFAP126, CELA2B, GOLT1A, PPM1E, PM20D2, PID1, MVB12B, GAS2L3, G6PC3, C11orf68, GUCD1, CWF19L1, RNF19B, EBAG9, SLCO3A1,
TRIM2, ANKRD6, TMEM63B, BICD1, ETS1, PHYKPL, FHDC1, QSER1, VCF2, ZNF491, GABRB3, ST3GAL6, VPS54, LRFN1, HS3ST4, WWOX, SREK1IP1, B3GALNT2, CLN5, ATP6V1E2, PLP1, RNF185, DOLK, REDIC1, FSBP,
MYOF, LRWD1, ADAMTS2, TAFA2, SLC16A5, ERCC4, ESPL1, ZNF629, MAGED1, GLG1, SARM1, KANK1, TRIM54, CDH1, CHSY3, HTR2C, CLPB, SLC1A3, HES1, JAKMIP2, ZNF345, ARHGDIA, ZBTB10, OTULIN, CELSR2,
SCAMP5, TSR3, TENT5A, DIP2B, CDC25C, GPATCH2L, COX8A, RBM6, PCNX2, LEPROTL1, NFYB, FOXP1, PKIG, PSMB4, GNA14, SDHD, HTT, WDR1, TTC27, ST3GAL3, MBOAT1, PPP1R15B, BOD1L1, CYB5R5, POMGNT2,
IGSF5, RALB, ATRIP, ZNF699, TBC1D25, SCRN3, CREB5, VENTX, SLC25A22, CDKL2, RIN2, SPA17, VAMP1, ZBTB8B, CAMSAP1, SPINK5, PDCD11, LTA4H, RNF44, TMEM86A, NT5DC1, PDGFB, IL6ST-DT, EFEMP1, CTBS,
PIP5K1A, CPAMD8, SHKBP1, PRSS3, GADD45G, TDRD12, CCNK, CARD11, STX18, AGFG1, RELCH, ASCC2, NEGR1, ZNF236, DHRSX, CNTRL, ARIH2, NAP1L1, PPP2R5E, MZT2B, ZNF652, TEAD1, USP37, PLOD1, DSEL,
EIF4G1, SPOCK3, VWA2, SEMA6D, KLK8, CCL28, BUB1B, FBXO15, TMEM184C, JUN, OSBPL11, TULP4, PTGR3, USP33, LETM1, FAM204A, PTBP1, AGRN

Decreased expression (209):
MLYCD, GAMT, POLR3B, SNX16, ZNF394, DPM2, EVA1B, MPC2, SAMD13, PLCB3, RHBDD3, ZNF114, KLF10, VPS26A, RTN4R, KMT5A, ZNF10, TXNRD3, CHODL, UGT8, SLC33A2, FKBP11, PLXNB2, MAU2, HCN4,
KLF11, SMG9, INSC, SLC25A53, DCAF12L1, NBPF3, CCDC85A, BRSK2, DTX4, TARBP2, SNURF, FN1, ZNF329, FAM86B2, TCEAL7, DNAJA4, LGALS1, CDK10, IGFBP6, SEC24C, CCNE2, TOR1B, XKR8, GSTM4, TBX19,
HRH2, CPTP, SAYSD1, STAM2, MOCS2, SYBU, SNX11, SYDE1, ATG9A, EGLN3, ZNG1C, ERCC6, MRPS7, ZNF493, YJU2, B4GALNT4, ZNF71, TPRA1, POMGNT1, C2orf42, CDH23, ITGA4, RMC1, CAVIN4, POGLUT3,
IFT56, ENO4, ZBTB7B, NAPEPLD, SEPTIN3, KLHL15, ZNF383, CRISPLD2, NOMO1, TRIM32, RARA, CLVS1, TROAP, NPIPB4, UBL7, SYT13, SLC29A3, CCND3, SYN1, MISO1, TYSND1, TMED1, ADORA2B, FBXW12, RNF182,
NELFE, PRPF38A, DSCC1, RAMP2, MAK16, DAB2, CHAC2, HMOX1, HELB, CPS1, MDP1, CC2D2A, BTRC, ELMOD2, TSTD2, KCNIP4, S100A4, PRKAG1, DUS2, DHCR7, CDC42SE1, SCAMP2, TXN, TFB1M, C1orf50,
FGD1, GSTO2, FKBP7, SH2D3A, ZNF37A, EPHX1, ZNF169, MED12, KCND2, PPID, FKBP8, TOP1, AVL9, PDCD2, B3GALT6, P3H1, ELMOD3, INPPL1, BABAM1, POLE2, PRKCH, ENTPD5, CHCHD4, SYNRG, SULT4A1,
TPD52L1, GAB2, CADPS, CKB, TGIF2, EXOSC1, NAP1L3, CDS1, DTYMK, MAT2B, NACC2, TSEN15, PAIP2, PCBP1, CNDP2, COPS8, MRPS30, UBE2S, ACADSB, GALNT10, SAMTOR, CTSD, APOLTP, PEF1, BPTF,
TUNAR, ARHGAP32, RPS23, PRDX2, PABPC4, SMG7, TRAPPC8, NME2, GSS, ANKZF1, PKN2, ENTREP3, DCDC2C, SAP30, CARD19, C19orf12, SUPV3L1, BUB1B-PAK6, DCTN6, CNFN, HRAS, FAM8A1, SETMAR, HMSD, FHL1,
CCDC149, PHF2, IRS4, ANKRD46, P2RX4, SEMA4B, PRRC2B, APH1A, MTFR1
